Gene list: CRCGN013_HEPG2_24H:F04
Species: Homo sapiens
Database: Harmonizome dataset Carcinogenome Chemical Perturbation Carcinogenicity Signatures
Description: ethyl alcohol 5.3 um perturbation at 24 h in HEPG2 (Carcinogenome)
Set type: small molecule perturbation
Association: gene-small molecule perturbation associations by differential expression of gene following small molecule perturbation
Measurement: gene expression by L1000 assay

Increased expression (10):
- CHN1 (chimerin 1)
- PTPN6 (protein tyrosine phosphatase non-receptor type 6)
- NFIL3 (nuclear factor, interleukin 3 regulated)
- LSR (lipolysis stimulated lipoprotein receptor)
- TBP (TATA-box binding protein)
- STXBP2 (syntaxin binding protein 2)
- ISOC1 (isochorismatase domain containing 1)
- HYOU1 (hypoxia up-regulated 1)
- GPATCH8 (G-patch domain containing 8)
- KIT (KIT proto-oncogene, receptor tyrosine kinase)

Decreased expression (23):
LDHD, CEBPZ, CCNB1, MRPS2, SLC25A13, HSD17B11, IARS2, DNM1L, ADI1, RRP12, UBE3C, MAPK13, ATP6V1D, OXA1L, ABCF1, CDK5RAP2, SLC7A5, CCP110, NRIP1, RFC2, PRPF4, HLA-DMA, SUPV3L1
